PMM1
Homo sapiens, CM4AI KOLF21J CRISPRi Gene Perturbation Atlas, Harmonizome

Up-regulated genes (232):
DDX11, F2RL3, KLHL33, UTS2, PTGIR, TMEM230, TPSB2, PRR23A, GBA2, CDHR5, MAGEA2B, CAPS, ZNF467, NAA11, ARMS2, STAB1, EMP1, FRG2C, ASB12, DPRX, SPDYE4, NPAP1, CHIT1, SLC17A8, NKX2-2,
CALHM1, PCDHB10, ASTL, SOST, CLEC5A, LY96, PCDHGA2, XCL1, CASQ2, CGB2, CFB, LCNL1, C17orf114, SH3TC1, CCL21, DMP1, VPS35L, GJC2, LEP, KRT3, ZNF846, NLRP1, PEAR1, CACNG3, GALP,
RSPH10B2, CKM, PAQR6, SPDEF, PPP1R3G, GNG8, BCL2L15, IFITM1, HDGFL2, RPL36, PCDHGA7, LHX2, ALG10B, SCN3B, ILDR2, BBS10, HSD17B13, HSD17B1, MYO5B, CSTA, HCN4, GPAT3, SLC1A7, CIDEC, SYNE3,
KRT80, MORF4L1, LOC114841035, LANCL2, KYNU, OTUD6A, GH2, G6PC2, SLC7A7, MEFV, OASL, GRAPL, STYXL2, LRRC38, HES2, GOLGA2, CAPN14, TMEM86A, NACA2, ENC1, ZAR1, RAPH1, CAPS2, NHLRC3, ARHGDIB,
CD69, XPNPEP2, PTMS, RAB26, ZNF831, SERPINA12, CATSPERQ, GOLGA6C, CFAP47, B4GALNT1, HS3ST6, CA5A, JOSD1, PANO1, SULT1E1, CYTL1, CCDC78, CBY2, ERCC5, ARHGEF3, NME5, ANGPTL6, CASP6, NFILZ, LRCOL1,
TSPAN8, IL1A, ITGB7, DMRTA2, PCSK1, DNAJC2, NLRP3, ALLC, TMEM176A, PCDHB15, OR11A1, SEMA5A, GABRR1, REP15, RFX6, CCHCR1, LHX1, MFAP5, ARHGDIA, GPR150, LANCL3, PLEKHS1, PTH2, MLN, F7,
VN1R1, ZC3H15, OPLAH, CUL9, PRKG2, PGBDF, PALMD, FADS6, PET117, CRB1, ZNF675, PNMA6F, KCNN4, CDH5, FAM216A, TSGA13, ZC3H11B, GPRC5A, TRIT1, NPIPB8, CFAP276, RD3, RUMY3, CCDC9, NEO1,
MESP1, KLHL35, MORC1, ISM2, SLC52A1, ZNF593OS, BTBD10, SLC12A3, CSNK2B, MED6, ALG1L2, MS4A15, FAM135B, ROM1, RUMY1, LRRC73, SLC41A2, DNAJC5, ZFP92, SHISA7, SCN10A, CD68, ZNF441, GMNC, GLUD2,
HSF2, PTCRA, CLCNKA, SLC17A2, SCN3A, GBP6, DNASE1L3, CD96, PUS3, ZCCHC18, SPEF1, NAA40, ACKR3, MUC6, PRDM13, TBPL2, CD48, TEX101, SPI1, QNG1, CYP1A2, PDE6C, SHISA3, NHERF4, SPACA7,
FBP1, ABHD1, HES4, IYD, ADRB2, ERAS, GALNTL5
